Organism: Homo sapiens
Source: Harmonizome dataset NIBR DRUG-seq U2OS MoA Box Gene Expression Profiles
Set type: drug perturbation
Association: gene-drug perturbation associations by differential expression of gene following drug perturbation
Measurement: gene expression by RNA-seq

Increased expression (6):
- PPDPF (pancreatic progenitor cell differentiation and proliferation factor)
- RHOG (ras homolog family member G)
- MYL2 (myosin light chain 2)
- RPL31 (ribosomal protein L31)
- GPRIN3 (GPRIN family member 3)
- SCG2 (secretogranin II)

Decreased expression (2):
MAGED1, CDC23

Gene list: BA-28-JD87_0.1uM
Dose=0.1uM, Imatinib, Abl Kinase Inhibitors;Bcr-Abl Kinase Inhibitors;Inhibitors of Signal Transduction Pathways targeting ABL1, DDR1, KIT, PDGFRA, PDGFRB, PPARG (Novartis, 5291)
Link: https://pubchem.ncbi.nlm.nih.gov/compound/5291
